Organism: Homo sapiens
Source: Enrichr library LINCS L1000 Chem Pert
Set type: genes differentially expressed after treatment with a drug or compound
Resource: https://clue.io/

Up-regulated or higher (139):
CETN1, RHOA, ATN1, VAPB, JPT2, SORBS3, ANKRD10, PYGL, PPP2R5B, SYK, LINC00597, LMX1B, ARID5B, DDIT4, ALDH7A1, AAK1, MPC2, KCNK1, HFE, DKK3, EIF1AX, PRCP, ADCYAP1, P4HA2, COBL,
OXSR1, CREB1, COPS8, SMIM8, RAD50, HSPB1, DSG2, PKP3, CST8, SLC37A4, CYLD, JUN, CARMIL1, UTP14A, GCAT, SPAG7, CA7, SH3BP5, C11orf71, ATP2B2, HLF, DDO, COPZ2, HNRNPA3, CCL25,
UBQLN2, ABCG4, ANKRD17, AQP1, TLCD3A, PTPRF, CT62, EGFR, RNF167, CDC20, FAM13A, GPR107, PCM1, HNF4G, DPM2, REG1CP, ART1, PGM5, DGCR11, ECH1, ATP11A, GCFC2, DCT, COL4A3, BTD,
ESR1, ANKRD6, ARG2, FGF6, VWA7, FRY, CCDC59, KIF5C, SMC1A, HCFC2, ATP1A1, CENPF, CACNG4, EI24, ANGPTL2, DUSP5, HDAC6, PRKAR1B, CD44, KLHDC8A, TAF1A, CRISP1, COMMD10, CTBP1, CA4,
CYP2C18, PHKB, FAM149B1, AK2, ATPAF2, FBXW12, NOX4, DGKZ, RHOV, FOXF1, CALU, CFH, CDC40, MAPKBP1, CRHR1, NPC1, DGCR8, CSTF2T, UGCG, MPIG6B, LAP3, FZD8, GLRX3, CHD8, OXA1L,
HNRNPH2, ACKR4, ACOX3, GTF2E2, NFIB, ADAMTS7, CACNG5, BAIAP2, ARHGEF3, ATXN10, HOMER2, PWP1, ATP6V0E2, CANX

Down-regulated or lower (113):
- ACAA1 (acetyl-CoA acyltransferase 1)
- ADCY1 (adenylate cyclase 1)
- ADRA1A (adrenoceptor alpha 1A)
- AFF1 (ALF transcription elongation factor 1)
- AGGF1 (angiogenic factor with G-patch and FHA domains 1)
- AKAP13 (A-kinase anchoring protein 13)
- ANKRD12 (ankyrin repeat domain 12)
- ARID3B (AT-rich interaction domain 3B)
- ARL1 (ARF like GTPase 1)
- ASB4 (ankyrin repeat and SOCS box containing 4)
- AURKA (aurora kinase A)
- B3GALT1 (beta-1,3-galactosyltransferase 1)
- BLOC1S1 (biogenesis of lysosomal organelles complex 1 subunit 1)
- CASKIN2 (CASK interacting protein 2)
- CD74 (CD74 molecule)
- CD81 (CD81 molecule)
- CDK10 (cyclin dependent kinase 10)
- CENPC (centromere protein C)
- CEP97 (centrosomal protein 97)
- CHST3 (carbohydrate sulfotransferase 3)
- CLN3 (CLN3 lysosomal/endosomal transmembrane protein, battenin)
- COL8A1 (collagen type VIII alpha 1 chain)
- CRB1 (crumbs cell polarity complex component 1)
- CREBBP (CREB binding lysine acetyltransferase)
- CRISP3 (cysteine rich secretory protein 3)
- CRK (CRK proto-oncogene, adaptor protein)
- CRYBB1 (crystallin beta B1)
- CTSE (cathepsin E)
- DHRS2 (dehydrogenase/reductase 2)
- DICER1 (dicer 1, ribonuclease III)
- DLK1 (delta like non-canonical Notch ligand 1)
- DNM2 (dynamin 2)
- DOCK6 (dedicator of cytokinesis 6)
- DPF2 (double PHD fingers 2)
- DRAP1 (DR1 associated protein 1)
- EML3 (EMAP like 3)
- EP300 (EP300 lysine acetyltransferase)
- EPS8 (EGFR pathway substrate 8, signaling adaptor)
- ERAL1 (Era like 12S mitochondrial rRNA chaperone 1)
- ERC2 (ELKS/RAB6-interacting/CAST family member 2)
- ERGIC3 (ERGIC and golgi 3)
- FAM182B (family with sequence similarity 182 member B)
- FBXO11 (F-box protein 11)
- FERMT2 (FERM domain containing kindlin 2)
- FLAD1 (flavin adenine dinucleotide synthetase 1)
- FZD9 (frizzled class receptor 9)
- GNAS (GNAS complex locus)
- GNAT1 (G protein subunit alpha transducin 1)
- GNB1 (G protein subunit beta 1)
- GNG11 (G protein subunit gamma 11)
- H2BC8 (H2B clustered histone 8)
- HFE (homeostatic iron regulator)
- HSPH1 (heat shock protein family H (Hsp110) member 1)
- HUS1 (HUS1 checkpoint clamp component)
- ICAM3 (intercellular adhesion molecule 3)
- IDH3A (isocitrate dehydrogenase (NAD(+)) 3 catalytic subunit alpha)
- IL16 (interleukin 16)
- IQSEC3 (IQ motif and Sec7 domain ArfGEF 3)
- ITGB3 (integrin subunit beta 3)
- ITSN1 (intersectin 1)
- JMJD7 (jumonji domain containing 7)
- KAZN (kazrin, periplakin interacting protein)
- KRIT1 (KRIT1 ankyrin repeat containing)
- LOX (lysyl oxidase)
- MAP2K2 (mitogen-activated protein kinase kinase 2)
- MEIS3P1 (Meis homeobox 3 pseudogene 1)
- MELK (maternal embryonic leucine zipper kinase)
- MMP1 (matrix metallopeptidase 1)
- MNAT1 (MNAT1 component of CDK activating kinase)
- MTMR7 (myotubularin related protein 7)
- NBR1 (NBR1 autophagy cargo receptor)
- NCR3 (natural cytotoxicity triggering receptor 3)
- NPBWR2 (neuropeptides B and W receptor 2)
- NPEPL1 (aminopeptidase like 1)
- P2RY2 (purinergic receptor P2Y2)
- PIP4K2A (phosphatidylinositol-5-phosphate 4-kinase type 2 alpha)
- PLSCR2 (phospholipid scramblase 2)
- PMP22 (peripheral myelin protein 22)
- PPP2R5D (protein phosphatase 2 regulatory subunit B'delta)
- PRB1 (proline rich protein BstNI subfamily 1)
- PRR5 (proline rich 5)
- PSMC6 (proteasome 26S subunit, ATPase 6)
- RB1 (RB transcriptional corepressor 1)
- REEP4 (receptor accessory protein 4)
- RFX5 (regulatory factor X5)
- RPA1 (replication protein A1)
- RPL39L (ribosomal protein L39 like)
- RREB1 (ras responsive element binding protein 1)
- SCYL3 (SCY1 like pseudokinase 3)
- SERPINB13 (serpin family B member 13)
- SIKE1 (suppressor of IKBKE 1)
- SLC22A1 (solute carrier family 22 member 1)
- SLC29A1 (solute carrier family 29 member 1 (Augustine blood group))
- SLC38A6 (solute carrier family 38 member 6)
- SNHG20 (small nucleolar RNA host gene 20)
- SOD2 (superoxide dismutase 2)
- SPINK2 (serine peptidase inhibitor Kazal type 2)
- SQLE (squalene epoxidase)
- SRC (SRC proto-oncogene, non-receptor tyrosine kinase)
- SSTR3 (somatostatin receptor 3)
- TALDO1 (transaldolase 1)
- TANC2 (tetratricopeptide repeat, ankyrin repeat and coiled-coil containing 2)
- TIMM9 (translocase of inner mitochondrial membrane 9)
- ZNF783 (zinc finger protein 783)
- ZNF79 (zinc finger protein 79)
- ZNF821 (zinc finger protein 821)
- ZNF83 (zinc finger protein 83)
- ZNF862 (zinc finger protein 862)
- ZNHIT2 (zinc finger HIT-type containing 2)
- ZNHIT3 (zinc finger HIT-type containing 3)
- ZNHIT6 (zinc finger HIT-type containing 6)
- ZSCAN18 (zinc finger and SCAN domain containing 18)
- ZSCAN2 (zinc finger and SCAN domain containing 2)

Gene set: CPC016 HEPG2 6H-anisomycin-10.0
